Organism: Homo sapiens
Source: Harmonizome dataset Carcinogenome Chemical Perturbation Carcinogenicity Signatures
Set type: small molecule perturbation
Association: gene-small molecule perturbation associations by differential expression of gene following small molecule perturbation
Measurement: gene expression by L1000 assay

Increased expression (124):
HMOX1, SERPINE1, CDPF1, WIF1, H2BC12, CXCL2, PPARG, POLD4, SYNGAP1, IL1B, DNAJB2, CTSL, LRP10, NUCB2, VEGFC, FHL2, ZNF586, SLC2A6, NR3C1, CCP110, FKBP14, FAT1, MALT1, TWF2, DRAP1,
TNIP1, GNAI2, MINDY1, GRN, MLLT11, VAT1, FSTL3, SPAG4, RAC2, COMP, NRIP1, IER3, P4HA2, PROCR, DIXDC1, GATA2, PLEK2, INPP1, KCTD5, G0S2, ST6GALNAC2, TMBIM1, H2AC19, SQSTM1, MVP,
TCFL5, MMP1, IL1A, CHIC2, CEMIP2, SLC20A1, STX4, GADD45A, TGFBI, CAVIN3, COL4A1, SMAD3, H2BC9, NFKBIA, RELB, TXLNA, FLNB, SPOCK1, CCDC92, PSMD2, MAP4K4, SEC61A1, NFKB1, TRIB1, AMIGO2,
C2CD2, DUSP4, DUSP5, CANT1, ACOT9, EHD1, FSCN1, LIF, ZCCHC24, ARHGEF2, ZNF587B, ZNF91, ELOVL1, IL6, CDCP1, PLCB3, ITGAV, CD63, TXNRD1, GSTZ1, GLRX, CLTC, CERS2, HDLBP, NEDD4,
AP3S1, CSNK1E, PYGL, SMARCAL1, COL17A1, BLCAP, FOSL1, DYNC1I2, MZT2B, SOX4, RAB13, LOC114841035, DRAM1, MICALL1, DUSP6, GOLGA3, MAP1LC3B, CD82, PXDC1, ANGPTL4, ATXN2, LGALS1, TERF2IP, RRAS

Decreased expression (327):
HMGCR, SMNDC1, BPHL, CDK4, SLC5A6, OXA1L, HADH, CDK1, C1QBP, PRR15L, LDHD, ALDOC, KCNN2, APEX1, TOP2A, MSMO1, HMG20B, MCM3, CCNB2, SLC9A8, THEM6, ZDHHC6, VPS28, NUP88, ITGB8,
MUC4, POLE2, FAIM, PSRC1, STMN1, ADGRB3, DUS4L, PLSCR1, KIF15, THNSL1, LRRC8B, TP53, COMMD10, RNF167, MAGED4B, COQ6, TUBGCP5, PUF60, HTR1E, POLD2, SCG2, ARHGAP15, LUM, LCP2, OSGEP,
NCAPD2, PCDH8, OR52A1, NUSAP1, PCSK2, HS6ST1, TYW1, PCCB, RBM34, DHX35, CYCS, COG7, CALCB, ACTR3B, PTGER2, SOSTDC1, RFC3, ZNF83, POT1, BZW2, EEF1E1, NME5, PLP1, PRKAR2B, POU4F2,
PCNT, ZNF260, PRKDC, IDI1, MUC16, OSGEPL1, SPON1, PTPRZ1, RABL6, RORB, NFIL3, MRPL39, NEUROD6, ZBP1, ZFP91, GINS3, SDHAF3, GPM6B, XYLB, BID, ASTN1, PODXL, TMEM168, BIRC5, CCNA2,
HEY2, DNAJC2, MATN2, DFFB, ANGPTL7, PLK1, FOXD2, SLITRK3, UBE2C, NEIL3, NTNG2, ATRIP, PADI2, GMNN, GGA3, METTL17, GABRP, GOLGA6B, EZH2, MOCS2, SERPINB13, JAKMIP2, NUDT6, CTAGE1, ITGB3BP,
ADAMTS13, HSPA1A, TIMELESS, HMMR, THTPA, POLG2, CHRNA6, WNT4, GATD3, ZNF16, PSME1, DGKB, MAGEL2, MAPK10, TOMM22, CLDN7, GPR85, USP39, KIF11, SMARCC1, GRTP1, CIAPIN1, VRK1, TMOD1, ECSIT,
PCSK1, LINS1, KAT2A, NEMP1, ARHGEF26, SOX30, SCGB1D1, SOAT2, ATP5PO, RPP40, SLC37A4, PRKRIP1, GADD45B, MRPL44, GEMIN2, PMP2, COPS4, EPCIP, PCDHB3, SCIN, CP, MAPK14, DNPH1, ITGA7, PDE11A,
RFX4, PSIP1, CCNB1, TSFM, HSPD1, ORC5, TLR4, SHMT1, PARPBP, HTN1, KRT4, NAALAD2, GPHN, CDC45, SCN11A, DHFR, CNGA3, SPTBN2, INTS14, WRNIP1, INCENP, PSMD6, HTN3, DAPK1, GTPBP10,
GTPBP8, BRCA1, CLEC7A, ADCYAP1R1, ERI3, RRS1, SPATA1, DDIT4, HSD17B11, HERC6, KHDRBS3, FCGBP, DCK, SPACA1, ART3, ALLC, RRH, LHCGR, ATG10, GAN, ANAPC15, FRK, MRPL15, RAD51AP1, BTBD2,
MIS12, ICE2, CCNB1IP1, MKKS, HYDIN, DARS2, TAS2R7, MCM9, NR2E1, ST6GALNAC5, DENND1C, LAMP5, MDH1, CNKSR2, KLHL29, TLR1, ATF7, KCNK5, ANKFY1, AP3M2, RPL26L1, TOMM20, PYCR3, MTHFSD, CYP19A1,
SLC5A7, NEMF, ATRNL1, NPY2R, DDX25, IKZF2, SLC25A5, TEX13B, HUNK, KRT13, TSPAN12, EPHA5, KLHDC8A, LGI1, CHODL, MSH4, IMPG2, ATP5F1B, RPRD1A, PRP4K, TRIM66, DCHS2, AGFG2, GAP43, ADAM20,
LBR, EGFL8, TROAP, UBR7, TRPV1, CHRNB3, BARD1, RGS1, GPR63, AMOT, ZNF250, CFAP43, PSMG1, IL17B, RPE65, TRMT9B, SBSPON, MSTN, NUP85, APOBEC3A_B, PINLYP, CDC40, SPOCK2, RIC3, NUP107,
ARL17B, NPY1R, RGS4, SETD6, RALGPS2, NEFM, DNAI4, ABHD11, FDFT1, HOXD13, KCNJ1, SLC27A6, TNFSF12, WDR73, TCTN1, SH3D19, CLEC4M, PEX11B, PIGF, NR5A2, ZBTB14, ADAMTS20, JPH2, NR3C2, MCF2L2,
GINS1, SMAD9

Set: CRCGN015_MCF10A.WT.HP_24H:F01
diethylstilbestrol 100.46 um perturbation at 24 h in MCF10A.WT.HP (Carcinogenome)
